Gene set: BRD-K03568209_7-hydroxy-2,3,4,5-tetrahydro-1H-[1]benzofuro[2,3-c]azepin-1-one_A549_24.0_h_10.0_um
Species: Homo sapiens
Database: Harmonizome dataset LINCS L1000 CMAP Signatures of Differentially Expressed Genes for Small Molecules
Set type: small molecule perturbation
Association: gene-small molecule associations by differential expression of gene following small molecule perturbation
Measurement: gene expression by L1000 assay

Increased expression (47):
- MYO6 (myosin VI)
- APOBEC3B (apolipoprotein B mRNA editing enzyme catalytic subunit 3B)
- NAT1 (N-acetyltransferase 1)
- NRGN (neurogranin)
- H2BC6 (H2B clustered histone 6)
- H2BC9 (H2B clustered histone 9)
- NR4A3 (nuclear receptor subfamily 4 group A member 3)
- 1060P11.3
- COASY (Coenzyme A synthase)
- SH3BGR (SH3 domain binding glutamate rich protein)
- PRSS8 (serine protease 8)
- KCTD5 (potassium channel tetramerization domain containing 5)
- EMP1 (epithelial membrane protein 1)
- RAMP1 (receptor activity modifying protein 1)
- TCF4 (transcription factor 4)
- MAP4K4 (mitogen-activated protein kinase kinase kinase kinase 4)
- HOMER2 (homer scaffold protein 2)
- S100A9 (S100 calcium binding protein A9)
- SCARB2 (scavenger receptor class B member 2)
- HOPX (HOP homeobox)
- H2BC7 (H2B clustered histone 7)
- TFAP2A (transcription factor AP-2 alpha)
- HBD (hemoglobin subunit delta)
- PDGFC (platelet derived growth factor C)
- H1-2 (H1.2 linker histone, cluster member)
- RCAN1 (regulator of calcineurin 1)
- TOP1 (DNA topoisomerase I)
- CERS6 (ceramide synthase 6)
- ADRB2 (adrenoceptor beta 2)
- RGS10 (regulator of G protein signaling 10)
- CLDN4 (claudin 4)
- PXMP2 (peroxisomal membrane protein 2)
- GUCY1B1 (guanylate cyclase 1 soluble subunit beta 1)
- H2BC12L (H2B clustered histone 12 like)
- RPS21 (ribosomal protein S21)
- H2BC5 (H2B clustered histone 5)
- OSBPL1A (oxysterol binding protein like 1A)
- DDX3Y (DEAD-box helicase 3 Y-linked)
- CST3 (cystatin C)
- ATF3 (activating transcription factor 3)
- TSPAN1 (tetraspanin 1)
- TM4SF1 (transmembrane 4 L six family member 1)
- LGALS1 (galectin 1)
- H2BC12 (H2B clustered histone 12)
- DNAJC12 (DnaJ heat shock protein family (Hsp40) member C12)
- SPARCL1 (SPARC like 1)
- H3C10 (H3 clustered histone 10)

Decreased expression (53):
ADM AKR1C1 AKR1C2 AKR1C3 ANXA1 ATP6V1D AUTS2 BTG1 CAV1 CES1 EDNRB ELN F11R FBXL12 FGF9 FNDC3B FXYD2 GOLGA8A GPNMB GPX3 GRK5 GSTA1 IGFBP4 IQGAP1 JUN
KDM3A KRT7 LAMB1 LPP LUM MAPT MYOF NDRG1 PECAM1 PIP PLIN2 POU2AF1 PTGIS QPCT RGCC RGS5 RRAGD SDCBP SLC2A3 SNX7 SPTAN1 ST3GAL5 TAX1BP3 TBX3 TNS1
TPD52L1 VAT1 VCAN
